Organism: Mus musculus
Source: Enrichr library RNAseq Automatic GEO Signatures Mouse
Set type: genes differentially expressed between conditions of a GEO RNA-seq study

Up-regulated or higher (250):
2810459M11Rik, Ace2, Adcy8, Adprm, Aebp1, Akr1c14, Aldh1a7, Alox15, Anpep, Anxa2, Anxa7, Ap5s1, Apex1, Arhgef25, Arl4d, Arsi, Bdh2, Blk, Bmp1, Bnip2, Bzw2, C1qtnf12, C1ra, Cap2, Cavin3,
Cd209a, Cd209b, Cd209f, Cd209g, Cd248, Cd302, Cd34, Cdh13, Cdipt, Cds1, Cebpd, Cfb, Cfp, Chrdl2, Cideb, Clec3b, Cmtm3, Cndp2, Cnih4, Cnn2, Cnst, Colec12, Cpxm1, Crip1, Crip2,
Cry2, Ctsk, Ctxn1, Cyp2d34, Cyp2d41-ps, Cyp2d9, Cyp4v3, Cytip, Cytl1, Dact2, Dcn, Ddah2, Dok2, Dpt, Efemp1, Efs, Egfl7, Eif1b, Emilin2, Emp3, Entpd2, Ephb1, Fahd1, Fam89b, Fbln2,
Fbln5, Fbxl22, Fbxo4, Fhit, Fkbp10, Flacc1, Fnta, Folr2, Fxyd2, Gas1, Gbe1, Gfpt2, Galt, Gja5, Glod5, Glt8d2, Gm13889, Gm15459, Gm15542, GM42742, Gm44429, Gm5559, Gmip, Gpihbp1, Gsn,
Hey2, Hspb8, Htra1, Ifi204, Ifitm3, Ifngr1, Ifngr2, Igfbp4, Igkv4-86, Il17rc, Il33, Ilk, Ing2, Inka2, Itpripl2, Junb, Rbp2, Klc4, Lmnb2, Lmod1, Lrrn4cl, Ltb4r2, Lxn, Lyl1, Macrod2,
Map3k6, Marcksl1, Mb21d2, Mchr1, Mcl1, Medag, Meis1, Mfap2, Mfap5, Mgp, Mif4gd, Mme, Mmp23, Mov10, Mpzl2, Mrgprf, Mt1, Mtfr1l, Mtrnr2l7, Mus81, Myd88, Myo1a, Neurl3, Nherf4, Nkx2-3,
Nova1, Npm3, Nr1h3, Nt5c, Nudt19, Nudt3, Nudt8, Numbl, Or2m13, Osr1, Otor, Otub1, Pcolce2, Pdcl3, Pdlim4, Pf4, Phldb1, Plac9, Plcb3, Pld2, Plekho1, Plscr4, Pnck, Postn, Ppil6,
Ppp1r14a, Prrx1, Prss32, Ptk6, Pycr3, Rab33a, Rab34, Rab35, Rab3b, Rab3il1, Rara, Rasgrp2, Rbm24, Rbm3, Rdh10, Relb, Rexo4, Rilp, Rnf13, Rnf152, Saa1, Saa2, Serpinb1a, Serpinf1, Serping1,
Sfrp2, Sfrp4, Sgca, Sgce, Sh3bgr, Shpk, Slc2a4, Slc37a4, Slc5a1, Slc6a20a, Smpd2, Snta1, Snx15, Sparc, Spink1, Spint1, Stac, Tamm41, Tchh, Tef, Tes, Tfrc, Tgm5, Thbs3, Them4,
Thra, Tldc2, Tmed1, Tmem117, Tmem86b, Tnfsf12, Tor2a, Tppp3, Tpst1, Trex1, Trpm6, Ttc36, Twist2, Ube2e2, Upk1a, Vegfd, Vim, Vit, Vwa1, Vwa2, Wfdc17, Wnt9a, Zc3h10, Zfp36l1, Zfp385a

Down-regulated or lower (250):
1700016H13Rik, Abcb1a, Acer2, Ccr10, Adgrg1, Agbl2, Agr2, Alg6, Ano7, Areg, Arel1, Por, Arhgef28, Asb16, Asns, Atp2a3, Avil, Azgp1, B3gnt9, Bglap3, Bkgd, C1galt1, C2cd4c, Ca9, Calr,
Ccdc149, Cd177, Cd28, Cdk5rap2, Ceacam1, Ceacam10, Celf3, Celsr1, Cep41, Ces2a, Cog2, Cpne2, Creb3l1, Derl3, Dhtkd1, Dixdc1, Dkkl1, Dmbt1, Duox2, Efcab12, Efna3, Eif2ak4, Enpp4, Enpp5, Enpp6,
Entpd4, Ergic1, Ern2, Fam114a1, Fam13a, Fam174b, Fancd2, Fgf11, Fkbp11, Fut2, Galnt10, Galnt5, Galnt7, Galntl6, Gbp2b, Gch1, Gfi1, Gfpt1, Gm19065, Gnat3, Golga5, Gpr20, Greb1l, Grk3, Grpr,
Gxylt1, H2-Q1, H2bc21, H2bc6, Hao2, Hapln4, Hdac6, Hdlbp, Hepacam2, Hgfac, Hk2, Hltf, Dap, Ide, Ifit1, Ift56, Igha, Ighj1, Ighj2, Ighj3, Ighj4, Ighv1-34, Ighv1-42, Ighv1-53, Ighv1-64,
Ighv1-66, Ighv1-75, Ighv1-81, Ighv1-9, Ighv14-2, Ighv5-16, Ighv6-6, Ighv7-3, Ighv7-4, Ighv9-4, Igkc, Igkj1, Igkj2, Igkj4, Igkj5, Igkv10-96, Igkv14-111, Igkv3-1, Igkv3-2, Igkv4-53, Igkv4-91, Igkv5-43, Igkv8-24, Igkv9-120, Iglc1,
Iglc2, Iglv1, Iglv2, Inpp1, Iqgap3, Iqsec1, Itpr2, Jchain, Kcne2, Kcnh8, Kcnk6, Kif11, Kif15, Krt87, Liat1, Lrrc66, Lrrc8d, Lrrc8e, Ly6c2, Ly6g6f, Mctp1, Mgam2-ps, Mia3, Mki67, Mknk2,
Mmp28, Mpp7, Mrgpre, Muc2, Muc4, Muc6, Mycbpap, Myo3a, Mzb1, Naglu, Ncapd2, Nebl, Neil3, Nr5a2, Obscn, Odf2l, Osbpl9, P2rx4, Pcca, Pcyt1a, Pdia6, Phf11b, Phf11d, Pik3r5, Pitpnm1,
Pla2g2a, Plk1, Plk4, Plvap, Pou2af1, Pou2f3, Ppif, Ppy, Prc1, Prcp, Prps2, Ptp4a1, Ptprt, Qsox1, Rab27b, Rab3d, Rapgef3, Rgl3, Rgs13, Riiad1, Rmnd5a, Rnf225, Rnf39, Rsad2, Rundc3b,
Samd12, Sel1l3, Sema4d, Sgms1, Sgms2, Sgsm1, Sgsm3, Sh2d7, Sil1, Slc12a2, Slc22a23, Slc39a11, Slc9a5, Slc9d1, Smim14, Snd1, Spns2, Sppl2a, St18, St6gal1, Stk38l, Strip2, Stt3a, Sybu, Sytl4,
Tc2n, Tektip1, Tgoln1, Tmf1, Tnfaip8, Top2a, Tox3, Trim72, Trpm5, Tspan13, Ttc39a, Ttc39b, Ttll10, Txndc5, Uggt1, Unc5cl, Vipr2, Vldlr, Vsig2, Wdr90, Wfdc18, Zbp1, Zdhhc15, Zfp820, Sp2

Set: Absolute Gut Varies Predicts GSE104871 1
Study: GSE104871
